Gene set: CRCGN017_MCF10A.WT.HP_24H:A20
Species: Homo sapiens
Database: Harmonizome dataset Carcinogenome Chemical Perturbation Carcinogenicity Signatures
Description: dibenzo[a,l]pyrene 32.41 um perturbation at 24 h in MCF10A.WT.HP (Carcinogenome)
Set type: small molecule perturbation
Association: gene-small molecule perturbation associations by differential expression of gene following small molecule perturbation
Measurement: gene expression by L1000 assay

Increased expression (15):
PTGS2, TBX2, CASP2, KLHL9, CDKN1B, DCUN1D4, CCL2, AGR2, NOSIP, ZBTB35, RBBP5, SCARA3, DDB1, CENPM, ECD

Decreased expression (34):
- NUP85 (nucleoporin 85)
- PCCB (propionyl-CoA carboxylase subunit beta)
- GNAS (GNAS complex locus)
- HMG20B (high mobility group 20B)
- MT2A (metallothionein 2A)
- PPP2R5E (protein phosphatase 2 regulatory subunit B'epsilon)
- LLGL2 (LLGL scribble cell polarity complex component 2)
- SGK1 (serum/glucocorticoid regulated kinase 1)
- SAP30BP (SAP30 binding protein)
- KCTD2 (potassium channel tetramerization domain containing 2)
- NELFCD (negative elongation factor complex member C/D)
- NGRN (neugrin, neurite outgrowth associated)
- TMEM94 (transmembrane protein 94)
- MRPL58 (mitochondrial ribosomal protein L58)
- HS2ST1 (heparan sulfate 2-O-sulfotransferase 1)
- BPHL (biphenyl hydrolase like)
- ATP5F1E (ATP synthase F1 subunit epsilon)
- CDR2L (cerebellar degeneration related protein 2 like)
- RPL38 (ribosomal protein L38)
- GGA3 (golgi associated, gamma adaptin ear containing, ARF binding protein 3)
- NCAM2 (neural cell adhesion molecule 2)
- DOK2 (docking protein 2)
- MRPS7 (mitochondrial ribosomal protein S7)
- GADD45B (growth arrest and DNA damage inducible beta)
- NTM (neurotrimin)
- WASHC4 (WASH complex subunit 4)
- PGAP6 (post-GPI attachment to proteins 6)
- MTERF3 (mitochondrial transcription termination factor 3)
- ZNF250 (zinc finger protein 250)
- CYBC1 (cytochrome b-245 chaperone 1)
- ABCG5 (ATP binding cassette subfamily G member 5)
- SERPINA10 (serpin family A member 10)
- SUMO4 (small ubiquitin like modifier 4)
- ARMC7 (armadillo repeat containing 7)
